Organism: Homo sapiens
Source: Harmonizome dataset LINCS L1000 CMAP Chemical Perturbation Consensus Signatures
Set type: small molecule perturbation
Association: gene-small molecule associations by differential expression of gene following small molecule perturbation
Measurement: gene expression by L1000 assay

Increased expression (221):
ATP2C1, MARS1, GPR162, BARX1, TPD52L2, CCHCR1, NECAB2, GIP, RXRA, RAD52, REG1A, DXO, CBY1, THBS4, HOXA3, RSPH14, CD1D, DECR2, TRNAU1AP, METTL22, DNAJC7, PITPNC1, EPS8L1, TUBGCP2, SNU13,
DLEC1, FOXE3, HYDIN, TRIM46, BCS1L, GAST, ENOSF1, KCNE1, PRSS23, PLAAT2, TUBB1, UBAC1, FCER1A, AGPAT1, ADCY8, WBP1L, TARBP2, PLBD1, FKBP11, ZCWPW1, ENTPD2, MRPL49, PCK2, PRRX2, ZBTB5,
NAA80, COPZ1, GDF2, SAXO6, PLA2G10, SULT4A1, B9D1, GRM2, SLC6A9, KCNAB3, BIN2, UGGT1, BTF3P11, AARS1, ALPK3, SLC6A13, ATXN10, G6PC3, AJAP1, CCDC33, SNRNP25, NRSN2, CD300C, UBE4B, SLC3A2,
PEX5, MADCAM1, GDF5, TSNAXIP1, PKMYT1, WRAP53, EMC9, P2RX2, PPP1R3C, H2AC14, CARS1, CAPN1, GFI1B, RGSL1, EPB41, FIRRM, LIPF, NEIL3, RUVBL2, EIF4EBP1, MBD3, LMNB2, DNAJC11, AGBL2, SKIC2,
TXN2, CRACDL, DNAH6, KLF15, TMX2, REG3A, LSM2, MAST1, SLC22A17, PSRC1, LMAN2L, PAM16, DGCR11, NBAS, ARMH3, RBKS, GMPR2, BMERB1, BCL2L13, PTCD1, TRMT2A, HEXA, SLC1A2, SIL1, MUC2,
RAB36, GALR3, AMBN, NHEJ1, UCHL1, LGALS2, CCT4, ARHGEF28, PUS7L, LSM4, SNRPA, NAXD, ARPC1A, NELFE, IL19, DNAI2, NFKBIL1, DEXI, GALE, MLST8, RPL8, HDAC3, IDE, STK16, INA,
HMBS, C10orf95, SPINK4, ASMT, PCNT, HDAC2, KXD1, GSTA3, HHIPL2, NME4, KRT76, CNP, HOXC8, CD8A, P3H2, NAGLU, TULP3, CYB561D2, UCP3, FOCAD, TRAPPC9, OGFOD2, RANBP1, PIGR, PACRG,
ATP8B2, COX15, KRT13, MCM7, PRLR, NPY1R, INSRR, MALT1, SLC5A6, PDE6B, SNTA1, CDCA3, LRRC23, BSCL2, NUBP2, BTBD2, ZNF34, VWA5A, FLT3, NUDT18, PPDPF, CHAD, MMP1, HJURP, HSPB1,
ORC3, DIDO1, DCTN2, CCT7, MYL1, SLC37A4, FOXN1, ALDH3A1, VPS35L, BEST2, PTPA, KYAT1, SIDT1, PHB2, SMARCAL1, C11orf21, CTRC, CA14, RAB26, STK11, MNX1

Decreased expression (218):
TRIB1, DUSP6, BICD1, ATMIN, AP5M1, PTPN1, MCL1, ACSL1, KIAA0040, GABRE, EGR3, LIF, ZNF443, ENC1, PPP1R16B, RGS17, RAP1A, BCL3, GFPT2, CHSY1, SPRY1, FMR1, BDH1, MAP3K4, GMNN,
MEX3C, AVIL, SOCS3, IL1RAP, SOS2, CCL2, DDX5, AREL1, SSPN, FOSB, LAMC2, PELI1, NHS, GOLPH3, VPS4B, CAMSAP2, LINC00667, SUSD6, NOAZFP, HOMER1, PHLDA2, BAZ2B, TMEM50A, KLK10, MSH6,
SLC30A1, NDP, ACBD3, COLEC11, VCPKMT, KLHL20, ITGA9, PLK3, BHLHE40, SLC19A2, EGR2, ZSCAN9, NAB1, PIM1, MEAF6, AKAP11, RAB2A, IER3, HIVEP2, BAZ1A, SECISBP2L, CCNA2, MAF, IL13RA2, ADAMTS9,
E2F3, ERBB3, ZNF223, ARAP2, MYL12B, LMCD1, TFRC, CLIC5, FH, TDG, ZC2HC1A, TMX4, LAMA2, LIMS1, EGR1, ICE1, GOLGA2P5, SPRY4, PLAT, RAB17, BCOR, IL1R1, SLC19A3, HADHB, COL1A1,
CCDC7, CNOT6, PCNA, TRIM21, GCH1, LYPLA1, RPS6KA3, SGPL1, DAAM1, THBS2, SLC10A3, UQCRB, MTARC2, ASTE1, RRP8, SCML2, ATXN1, IGF1, ARF6, CMTM6, PANK3, CRNKL1, PGRMC1, RAP2C, KLK11,
FRMD4B, PRP4K, C2CD2L, ZNF706, IL32, LGALS8, NCALD, MTUS1, TYMS, JAG1, CH25H, TSHZ2, CRYZ, ZNF365, ZNF83, ZNF195, ADAMTS5, SEH1L, PTPRE, HSD17B2, KBTBD2, RNF39, N4BP1, ADAM12, KAT6A,
TNS1, ANK3, HTR1E, BCL10, ADAMTS1, ATP6AP2, LGALS14, MBIP, RTRAF, RAB5A, SMG1, EPB41L2, FILIP1L, PTBP2, DPYSL3, SEC24C, RO60, TNFRSF8, CFI, BTBD18, RBBP7, ZBED2, C1D, BAG5, TSN,
KLHL2, DCN, POLR2K, FZD3, SLC20A1, COX6C, SHC3, EZH2, AQP5, LIMS3, FOXO4, CRP, PSMG1, MAP9, SHROOM2, CCN2, STK17A, ELOC, SH3BP5, PDHA1, CHODL, RAP2B, PFKFB3, ZNF672, EMC2,
ITSN2, SLC25A32, ACTL6A, C1orf50, PROSER1, SELENOP, CRYBG3, GGCT, APPBP2, CSGALNACT2, ZFP36, TSC22D2, AP1G1, NRBF2, TRIP10, SNRPB2, UBE2D1, ALDH5A1

Set: sulfanitran
